# Igf2Bp3 Invasiveness Modulation Risc GSE79147 1

Organism: Homo sapiens
Source: Enrichr library RNAseq Automatic GEO Signatures Human
Set type: genes differentially expressed between conditions of a GEO RNA-seq study

Up-regulated or higher (250):
ELK1, SLC25A22, UAP1L1, CERKL, TIAM1, KIAA1217, GPR176, SPHK2, RP11-603J24.9, PLSCR4, UNC93B1, XAF1, TMEM109, ALDH1A3, PDK4, HNMT, FAM107B, SRGN, HIVEP3, CCDC9B, RHOBTB2, BIN1, CAMK1D, ALDH3B1, PEA15,
LACTB, IFIH1, GREB1L, DSE, CASP1, FOXO4, INPP4B, IFIT2, BCL2L11, RASSF6, CRISPLD2, CMTM6, FAM3C, SGK1, SLC9A8, GRAMD1C, DYSF, CASP7, SIAE, ZFTA, TRIM44, COXFA4L3, FGD6, SERTAD2, CDC42EP5,
SDC4, SP110, CDC73, IER5, DHCR24, SLC41A2, DNAJC11, IFI44, VSIR, MED14, DTX3L, GAS6, FRMD3, MYRF, TLN2, DAB2, CUL4B, ITGB4, SPIDR, ATP6V1H, GGT5, NIBAN2, GBP1, TVP23C-CDRT4, MICOS10-NBL1,
ASB7, TRIB2, NBL1, RIPOR1, SLC15A3, ADAMTS14, BCAR3, B3GALNT1, NMT2, ARFGAP2, IGFL4, AFAP1L2, AMDHD2, CAVIN2, PLXNA2, MAP3K5, PSKH1, ARHGAP45, RAP2C, ABCG2, GJB2, SORL1, DAPK3, DYNLT3, DDO,
KLF16, PLK2, AZIN1, TMEM64, NECTIN3, EHD1, IL1RAP, LAMC2, SPOCD1, GDA, PFKFB3, DNAJC5, C8orf44-SGK3, CCL28, HDAC7, APLN, ARPP19, RTP4, ROR1, NTN4, CARD6, BATF2, PLEKHN1, HIP1, CPTP,
NAV2, TMCC3, ATP8B1, MTSS2, PAPSS2, NUAK2, CHML, GPR39, NEDD4L, ATG2A, TAP1, PTGER2, NEBL, GNAI1, RFK, DNM2, TP73, GNG12, KBTBD4, TNFRSF11B, GRIP1, CALD1, IFIT3, MYO1E, PAK6,
SNAP23, UBD, HS1BP3, SAMD9, ARHGEF16, HACD2, PARP10, KITLG, PYCARD, SEPTIN11, C4B_2, HIF1A, DRAM1, CYB5R1, ETS1, ATP2B1, HMGB1P3, ARHGAP1, TNFAIP3, MICAL2, RND3, UGCG, TSKU, APOL3, OSBPL5,
SLC25A30, EXT1, TAP2, TNFRSF1B, IFIT5, VAMP7, PHLDB2, LTB, COTL1, CMBL, CTSS, SH3BP5, PPP3CA, PLEKHG3, ATAD3A, TLR3, ZNF488, AK4, PISD, TOP1, LDLRAD3, PODXL, FAS, SYTL5, RAP1B,
SLC39A10, CD52, KCTD5, KRT86, RAB43P1, ERMP1, PRICKLE1, IRF1, ST3GAL1, GSDMC, OAS3, THBS1, TSNAX, EFHD2, AAR2, IRAK1, GNB5, VAMP3, GNA11, DDX60, MALT1, IRS1, TANK, KRT80, PTGR1,
ADAM19, FBXO4, PEDS1-UBE2V1, FGFR4, IFIT1, APOL1, CDC42, KCTD10, PLEKHS1, GIMAP2, SLC30A1, NRIP1, SNX12, DPYD, ACTA2, KCNAB2, FAM171B, PTER, SEMA7A, VAV2, CLDN11, GRK2, VDR, UNKL, TNFRSF21

Down-regulated or lower (250):
TOMM5, SMIM11, TCTN3, NRP2, GMPR, SLC7A8, DGKA, TMEM60, FAM222B, GNG7, CD24, XYLT1, MAPK10, ATP9A, TSPAN12, RASGRP3, CCNH, ZBED8L, PRPH, CCDC88C, TCF4, HSD17B8, HEBP2, TCAF2, ARFGEF3,
FOXP1, TYW2, POMZP3, TMEM98, SEMA4G, SUPT3H, MPC1, CAMK1, LGALSL, TMEM47, TBC1D30, MDH2, ENO2, RNF216P1, RAPGEF5, SLAIN1, FAM221A, NEDD8-MDP1, JMJD6, FOXQ1, NOTCH3, PTGFRN, ZP3, SLIT1, GLB1L2,
BEND7, MNX1, PLCG2, SALL4, CKMT1B, ENPP4, FTH1P16, HK2, PTCH1, MKX, GOT1, HLF, RALGPS1, PPP1R14C, GS1-259H13.13, LRRC36, UGT8, ERICH2, KCNJ11, PAQR8, BTG2, CPVL, IGSF9B, ANG, TMEM116,
PLEKHO1, KCNQ1, ASRGL1, BCAM, FGF12, RETREG1, DSCAML1, RNF144B, IGF1R, KLHDC7A, SLFN13, TLE2, RP11-500M8.7, INSR, GPR161, AADAT, TXNDC12, ASIC3, RAPGEFL1, EMBP1, C15orf62, SORT1, SOX9, RP11-468E2.1, CLSTN3,
PRKCG, RP11-403I13.4, NDRG2, KCNA2, MYEOV, RP9, CLDND1, DSG2, PPFIBP2, ZNF185, CTD-2554C21.1, HMSD, GTF2IRD1, KCNJ5, POU2AF3, DSC2, HMGA2, CACNG6, ARL4A, STRIP2, STAG3L4, TMEM242, TMEM170B, ADAM23, MT-ND4,
MYH14, TRAF3IP2, NREP, HOXB9, ONECUT2, SSH2, FAM89A, ACRBP, UNC5CL, KLHL31, BCAT1, HOOK1, SHC3, AS3MT, TUSC3, C1GALT1, ME1, GK, FRY, MT-ND6, CCZ1B, LIMD1, DOCK11, FARP1, H2BW2,
RRP36, ENOX1, MFSD2A, UNK, SORBS2, CBX2, INPP5J, ELF3, RP11-466H18.1, ZNF630, GPM6A, TXNL4A, FAM110C, VGF, ID3, PDE9A, BUD23, FTH1P2, NEU1, STK31, SRGAP3, FEZ2, DPYSL3, DGAT2, SP140,
GGCX, ANKRD35, MACROD2, VDAC1P8, ARL9, PTPN13, RP11-61L23.2, KIF5C, WNK2, TTC39A, ZBED8, NUP210, NAPSA, PTCD1, GTF2IP1, GABRA3, COLGALT2, MEF2C, RIBC2, RIMS1, HOMER2, MAP2K6, PDX1, SOCS2, RASSF2,
LANCL2, DENND11, SYNE4, FOXA3, PDE4D, AOC3, USP2, PRMT5, NRN1, ZDHHC23, ZDHHC8BP, ACP6, SOD3, ATRNL1, SPTBN2, SHROOM4, FAT1, PLEKHA7, PYGO1, MOGS, RPAIN, LARGE1, ZNG1C, GRID1, ATP5MC1,
ARMCX7P, RNASE4, COG1, PRR5-ARHGAP8, WNK4, ALOXE3, SLC22A23, IFT20, RAB15, BUD31, FIBCD1, EXOSC8, LINGO1, GUSB, TSPAN13, SLFN11, IFT22, SNCA, SAP30L, CFAP57, CHST2, KLF9, HTR7, MT-CYB, CLTB

Study: GSE79147
